CSNK1G2 knockdown 96h HA1E
Homo sapiens, Enrichr library L1000 Kinase and GPCR Perturbations

Set type: genes differentially expressed after knockdown, knockout, mutation or overexpression of the named gene
Resource: https://clue.io/

Up-regulated or higher (300):
TAS2R7, TIMM44, TRDMT1, SARS1, TBR1, MAFG, SPPL2B, DDX17, CEBPG, RRP12, IL12RB2, BCAP29, CHRNA6, GAP43, KIF13B, TUB, PPP1R37, MAFK, HDHD5, ZFP37, AGRP, DKKL1, RECQL5, ALPK3, MIP,
ST6GALNAC4, TLN2, ACTG2, AGBL3, LINC00588, SCRN3, ITGB3, METTL8, WDR25, CLEC3B, NACAD, ATP6V0A1, HINFP, NELFA, MAPK4, PJA1, IZUMO4, KCNMB3, PHTF2, SUGP1, CFAP46, FAM124B, ABT1, IL3, TRAF1,
SEPTIN11, FOXE3, ZNF12, LOC100287590, SIN3B, FKBP4, YPEL1, B3GALT4, PAX3, COL11A2, RNF24, UQCRC1, ASS1, LAMTOR2, PURG, VAC14, TMEM94, MED9, GPR75, PIN4, TIMM22, QPCTL, VAV2, OVOL1, RND3,
BAG1, PITRM1, LYZL6, ZNF862, ISG20L2, ULK4, LRRC1, PAWR, PFN1, MEIS2, PAFAH2, ANGPTL7, KRT35, RPS6KA3, RNF6, FMO5, CRABP2, PPARA, LOC100131532, OR3A3, HYOU1, FGGY, ZNF280B, PIWIL2, ATP4A,
MICALL2, ANXA2, GDPD2, HADHB, CYP7A1, IFNA10, INTS3, ABTB2, HESX1, RNFT1, OR2B6, KRT37, SNX17, AVPR1B, ZNF112, MOSPD3, MRM3, BMAL1, STX4, ANGEL1, DAB1, XCR1, HMGN5, TTLL3, CHM,
DLEU1, BMP3, PEX1, GLUD1, SCAND2P, PEX16, MYO5A, PARP6, ZMYND8, CIZ1, DHX8, LIMS3, GPR173, LHCGR, PDE4C, ZBED8, DHPS, KANSL3, FRMD8, TRIM2, NUDT13, MCM3AP, PLEKHA5, HUWE1, ETV7,
ZFR, ZFAND1, PI4KB, BRD3OS, MAST2, ZFP30, CCZ1B, EDAR, SLC35A1, PPIAL4A, DUS4L, KCNV1, MTNR1A, PEG10, NR4A1, FILIP1L, MFAP3L, MGC2752, LMTK2, LPL, TUBG2, RNF216, FAM50B, ZNF175, MRM1,
LRP3, MTMR3, RXRA, ZNF408, TMEM176B, SLC5A7, SNRPA, CPSF1, NBAS, ADAM18, TTI2, SPAG9, IDI2-AS1, GRM6, SDHA, RNF40, ADNP2, PRDM13, H3C6, SGSM3, PDPR, DYRK1B, IL7, XAB2, RGS12,
ANKRD34C, NOL10, MAPKAPK2, TEC, ZNF407, GPR176, CATSPERG, DOCK9, ATP4B, RINT1, DNAJA3, ZNF132, LPCAT3, NPAS2, ACSBG1, ZNF205-AS1, HNF4G, SPSB3, ZNF222, ZNF79, GLE1, ERMP1, MAGEC3, DNAH2, TNFSF11,
KXD1, A2M, TSPYL2, RNF32, RAB32, SHANK1, PGS1, TBX10, MAU2, PCDH11X, TOX, CYBC1, PIK3R2, DENND1B, C14ORF56, ZFP36L1, TAGLN, C12orf43, SLC49A3, PDK2, LGI1, ITPK1, KHSRP, B3GNT3, FNTB,
LOC729164, RRAD, KMT2D, RBFA, TAB1, MCPH1, RREB1, CCDC33, PAQR5, GABRR1, SCGB1D2, ZNF343, C22orf46P, SLC39A9, PHC3, GRIA1, CACNA1D, OSBPL7, BAIAP3, ZNF611, LATS1, POU3F2, PHLDA3, KCNIP1, TXN2,
NDUFA9, ZKSCAN8, GRK2, DDB1, PDE4DIP, PRICKLE3, SGCG, OCLM, ADAMTSL4, POLG, ZNF460, PLA2G5, TBC1D31, CD160, PRKAB2, MMACHC, TMLHE, SNW1, SCAMP4, RPL37A, DUSP2, SPATA7, SLC17A5, GRK4, ZBTB6

Down-regulated or lower (300):
VAMP3 KAT6A MOB4 CPAP TCP11 RNF111 ZDHHC14 HDGF NECTIN1 TAS2R14 AMPH PILRA FAIM2 KLK12 CADPS TNS1 CDC14A MRPL48 NDUFA7 LAMA1 NXN OGDHL TIA1 CDK5R2 CACNG5
TMEM43 SMARCC1 BMP1 CYP2B6 PLA2G2E SRBD1 HTR6 TMEM183A C8A FLNC GABRR2 MIA2 TAF1B SNAP91 STMN1 TM9SF1 NPPB CDKN2AIP PAQR4 PKNOX1 CFAP74 PPP1CA PRDX2 KIAA0040 HJURP
RANBP1 HAND1 ZNF701 SCGB1D1 SH2D4A PDE6A CYP2A7P1 TUBB6 CREG1 ABCD1 ST7L SMARCA4 TNS2 RPS14 COPG1 PPARD RPL12 TNFRSF11B DPY19L1 RFXAP PTAFR CXCL13 MAP3K9 TMSB15B RASAL1
SMAD9 STRN4 UBE2I CCDC198 BCL2 TFPI2 SLITRK2 RORA SAA3P IFNA21 CDK13 TMA16 EZH2 COX16 ARAP2 CEACAM3 AP1G1 TES TMEM212 SLC12A4 ALG8 EMC8 WASHC4 TTC9 MEFV
KLHL20 ACKR2 FMO1 CUBN VAMP7 MT2A ANAPC1 ECE2 LSM14A DHFR CFDP1 ZNF710 HNRNPM OR2F1 LRP8 HUNK MSRB2 MEOX1 CSNK1A1 TSFM AQP6 NRTN HSPBAP1 CPNE6 ARMH3
FZD8 BAHCC1 KPNA6 RXYLT1 PLA2G3 SUPT5H CAPN1 CREBBP DSC3 RUNX2 CLCNKB LCE2B PATJ EIF3L SH3TC2 CRYBB3 RPL37 CUL5 TIMELESS CRYGD F2RL1 SRRM2 CNTN6 SLC34A1 UBE2D3
BARX2 COL4A3 RAB22A ZNF771 RPN1 FBXO38 WASF2 PODXL2 SIM1 NOX5 RTCA NRF1 ADAMTS8 RSPH14 TERF2IP VEZF1 KHDRBS1 B4GALT5 FOXL1 LINC03124 KIAA0513 CD55 TTC17 GNAS UNKL
MSRA RPL14 FGF13 ARHGAP5 PCNA HMGB1 GAPVD1 DSG2 C13ORF41 AMBN STX11 MED13 AMBRA1 DYNC1LI2 SLC6A20 REN SMR3B OSM GMEB1 POLR1E SUPT20H OR1A1 TXNRD1 LILRA6 RIF1
FMO2 CYP2A13 MKRN3 PIMREG CAP2 CASKIN2 ST3GAL6 ENDOU LSM1 ATOSB AVEN FTCD DPH5 TNFSF18 LARGE1 PRPF40A LGALS13 SPAG5 KHK EXOC6B FSHB POLQ FSCN2 NFKB1 SLAMF7
PRIM2 FBLN2 RBPJ CSTF1 SLIT3 SVEP1 PPP6R2 ULK2 SH2D1A FASTKD2 LILRA1 AHCTF1 CUEDC1 ERP44 RND1 PCGF1 RNASEH2B WWC3 CD2BP2 SCAMP1 KCNS3 ARRB2 SLC25A42 PDE3B CNTNAP1
ATP6V0A4 SPTLC3 EFS NAT8 LAMP2 GAPDH LETM1 ADM2 NR3C1 LSAMP PUF60 PWP1 TUBA4A CCN6 ALOX12B POU6F1 PSG2 MYCBP2 LDHC TYW1 CAP1 NSMAF PSG9 RIPOR2 BCL2L1
FKRP PTGER3 TEAD3 CD63 MPZL1 TRIM62 ROR1 ATP11A SLC35A3 VIM GTF2A2 NPEPPS ISLR RECK DNM3 PFDN1 PIK3R4 CCT5 ELP3 SUZ12 MYF5 PTS RTN4 PSG6 OLFML2B
